# GSE166315_5_v_3_docetaxel_mouse

Organism: Mus musculus (genes given as human orthologs)
Source: Harmonizome dataset RummaGEO Drug Perturbation Signatures
Set type: drug perturbation
Association: gene-drug perturbation associations by differential expression of gene following drug perturbation
Measurement: gene expression by RNA-seq

human integrin î²3 rescued kockout pymt bo1 cells treated dmso rep [b3ko hb3 strain background c57bl/6 murine breast cancer (luminal b like) {beta}3 knockout retroviral rescue functional (hî²3) 24hr vs signaling mutant rescued integrin î²3 kockout pymt bo1 cells treated dtx rep [b3ko db3 strain background c57bl/6 murine breast cancer (luminal b like) {beta}3 knockout retroviral rescue deficient construct (îx94î²3) 10nm docetaxel 24hr (RummaGEO, )

Increased expression (621):
TGFBI, HS3ST5, TP53INP1, NBL1, ARHGEF25, MEF2A, WBP1, ST6GAL1, FKBP14, BCAS3, PSAP, CCN3, COL6A3, TGFB1, PARP9, USP35, OSBPL6, SLC22A15, ARNT2, PDGFRB, ADSS1, TCF7L2, PLD3, ISG15, ACTR3B,
EGLN3, ATP1A1, ULK2, KAZALD1, PTOV1, GAA, IP6K2, SEPTIN1, PER3, MAGED2, FBXO31, H1-10, PIEZO2, ARL4D, MPPE1, ASGR2, RAB11FIP4, AGT, SYNPO, COL5A1, PAQR7, GMNN, DGKI, HRH1, IL17RB,
ABCA1, MSI2, RHOJ, HES6, BTG2, SERINC5, SCARB2, PHOSPHO1, LRRC75B, FOXN3, RSAD2, PTPN13, TMEM179, AOX1, PRICKLE2, KLHL24, LAD1, EMILIN1, MAP3K5, EGR2, ABHD16A, CERCAM, TMEM140, ESPN, CCPG1,
EFHD1, POU3F2, PDE1B, CHST15, OAZ2, FLT1, THRA, PARP10, TEAD2, ADAMTS7, ID4, CILP2, ZKSCAN7, RGS14, KLHL5, HELZ2, PCMTD2, IRF8, PLCB1, TMEM65, RNF130, SNN, KCTD15, EMC9, FAM20C,
HHAT, KLF9, NTN1, PLD5, CD80, LGI4, AHDC1, ANKRA2, PSMB9, BMF, CAMK2B, RAB3D, GOLGA7B, CD38, ARRDC3, SP100, CD200, MBOAT2, ST8SIA4, PID1, MAT2B, RTL1, SEC23A, CYP26B1, HTRA3,
ADGRL3, SEMA6A, COPZ2, PLAGL1, ACE, FBXL3, STAT1, PAQR4, FAM174A, CUEDC1, RHCE, REPS2, CD276, DMRTA1, PDZRN3, CRLF1, ALDOC, TRPM4, CD248, TCN2, SIGLEC15, NCKAP5L, UBE2L6, VMAC, SMIM14,
SCARA5, NOTUM, CNP, COL6A2, SARDH, MRC2, PDCD4, ASAP3, SHC2, XAF1, ARHGEF3, PCBP3, MARCKS, MTURN, DBP, INSYN1, KCTD1, PARP12, COL6A1, CMPK2, CXCR4, IRF2BP2, ACOX3, SOX4, BPHL,
S100B, FAM13A, INPP5E, DHX58, BCL6B, CX3CL1, MYH1, SOX5, PLIN3, LVRN, CTSO, ACOD1, IL1R1, UNC5B, MMP28, MAPK8IP1, RHOV, GNAZ, STYXL2, ITGB2, CD28, TLE2, RDM1, NXPH3, SSPN,
KLHDC1, DBN1, ATRAID, MICU2, TMEM260, BCL2L11, LIX1L, PSME1, STARD5, MGST1, KSR1, ID1, SGCB, PRNP, AQP3, CHD6, BTBD17, IL17RD, MEGF6, TSPAN2, GTPBP2, DMTF1, IRF7, SLC15A3, NREP,
MEF2C, MX1, UPP2, TTC39A, PBXIP1, MARCHF4, TEX15, PARP14, MOSPD1, SSC5D, NPTX1, SEMA4C, ZSCAN2, STOM, CXXC4, GPRC5B, MYLIP, RMND5A, DYRK1B, SIK1, STAT2, N4BP2L1, TMEM200A, YPEL5, KCNE3,
SEMA3F, TRIB2, EML1, CORO2A, UCKL1, C3orf70, BHLHE41, SLC16A10, PCDH7, ANGPT2, SULF2, SASH1, EMP2, DENND3, PIK3R1, FJX1, C1QTNF6, RALGDS, INPP5K, IGLON5, F2RL3, TMSB4X, UBE2H, CHDH, FUT7,
RBP1, DAB2IP, KLC3, FAM114A1, TCIM, ALDH1L1, OPHN1, SLC7A4, LSP1, MMP19, ITGA8, ATL1, MAN1C1, PODXL, CELF5, EEIG1, KLC4, PLSCR4, ECE1, FRAT1, OMP, BMP2, OLFM1, PSD3, CDH19,
NEFL, ABTB1, KLHL13, CTSH, DAPK1, GNB5, CPNE7, CALCOCO1, KIF26B, PRXL2A, RHOQ, HECA, HDAC6, NT5E, FNDC4, PGPEP1, SORCS2, FKBP7, GALNT15, WFDC8, SLC27A1, SPATA18, PNRC1, WHRN, MIMS2,
TMED4, C1QTNF1, KCNJ12, SEMA7A, ALCAM, NCEH1, THBS2, YPEL2, GAB1, MGP, GRAMD1B, JAK3, YPEL3, RIGI, ASS1, PLXDC1, HSD17B11, SYNGR1, NCK2, SEMA3B, NCMAP, PRSS12, KCTD2, GAS7, ABCA2,
SCUBE3, CCDC28A, NOTCH1, DMPK, ARHGAP44, GPA33, PXYLP1, INHBB, CSAD, FOXL1, UNC80, MXD4, TECPR1, MINDY2, PLPPR2, PLOD1, NACC2, EGR3, YPEL1, RGMA, CCDC68, C1QTNF12, CKB, CDC42BPG, SCN1B,
CD81, EPCIP, CREBRF, SERPINE2, AZIN2, DIO2, CPZ, MAF, LPIN1, CROT, PDE5A, F8, FNDC10, TAFA5, ABCD1, ENO2, NPAS3, PGBDF, ZFAND6, NIPAL3, CARTPT, PLAT, PADI1, PLXND1, EXOC3L2,
MYO5B, CAPN5, ADGRG1, DDIT4, MAMSTR, AGTRAP, NWD1, CPQ, ITGB5, HBP1, UBE2B, GM2A, TXNDC16, TCP11L2, ARHGAP27, KHNYN, RTP4, TEC, TRAFD1, ADGRL1, HEXB, TXNIP, SBK3, CD33, SAMD14,
PTMS, GPR158, HSPA2, RBMS3, MXD1, PLA2G7, ITPRID1, H2AZ2, THBS3, MAP1LC3B, TAPBP, ST8SIA1, FAM117A, RGL1, ADAMTS4, PPP1R9B, GDF15, PLEKHB1, LINC02560, SERINC3, CYTIP, ESYT3, DPYD, TIMP3, TRIM21,
SLC2A8, INPP5D, NDRG4, CHRM3, KBTBD7, KIF13B, WFDC3, DECR2, AAMDC, TGFB3, CPLX2, ARHGAP42, CKMT1B, NUDT13, NLRP10, JAG1, HACL1, TGM2, BAMBI, KRT15, DGKA, ATP6V0A1, PLPP3, BACE2, ITM2B,
ST3GAL3, HR, XDH, AIG1, KDM7A, CALCRL, SYDE2, P2RX6, PRXL2C, DLGAP2, ARMC3, DNAH2, FLOT1, SLC40A1, USP18, IDH1, SERPINF1, CADM4, ZNF76, KANSL1L, FAM234A, DIPK1B, NEURL1B, IZUMO4, SALL2,
STOML1, TLR2, PLCE1, EDIL3, EIF4E3, BTBD2, NBR1, TMEM132A, CLU, TRIM7, VEGFA, MANBA, CTSD, MATN2, BTC, APPL2, ATP6V0D2, ZFR2, SORL1, CBLB, TLN2, CDH15, LGI2, DOCK1, COL4A6,
DUSP2, PELI3, GLT8D1, CCNG2, IER5, CCDC90B, CAMK1, EPSTI1, PIK3R3, VIPR1, TENM3, INKA2, ZFAND5, DOCK10, FOS, ATOSA, VENTX, PROS1, P3H4, COL4A5, TRIM23, DNAI2, SNCG, HAP1, CCN5,
PDE3B, PCMTD1, MAFA, CHST2, HDX, MITF, IRF9, VSIR, FUCA2, LYSMD4, RNF122, ITGA2B, RAP1GAP, CP, GADD45A, IGF2R, CERK, ADGRL2, BACE1, IFI27L2, TSPAN17, RNASE4, ZNF260, P3H3, APLP2,
BOK, SSBP4, HEG1, PRDM1, PATE3, GFRA1, CD1D, TMEM117, COL18A1, KRT13, COL16A1, DCAF8, IFIH1, RGS2, UBE2QL1, SEMA6C, HHIPL1, TMX4, HES2, PPARGC1A, PIK3IP1, FGF2, SLC43A2, JUP, TNFRSF11B,
GNG11, RAMP1, GRPR, MCTP2, AOPEP, AGRN, LGALS3BP, NECAB2, PLXNB3, GPR146, FBXL20, RECK, TAP1, MARCHF10, MIB2, SUN2, LGR6, SNTB2, F13A1, ABHD3, CEBPA

Decreased expression (592):
AARS1, ABCC1, ABCE1, ABCF2, ACOT9, ACP3, ACTB, ACTG1, ACTN1, ADAM19, ADAMTS8, AHCTF1, AHNAK, AHSA1, AIF1L, AIMP2, AJUBA, AK4, AK5, AKT1, ALDH18A1, ALDH1L2, AMIGO2, AMMECR1, AMOTL2,
ANGPTL4, ANKRD52, ANXA3, AP2A2, APLN, APOB, AQP5, ARHGAP10, ARHGEF5, ARK2C, ASNS, ATF4, ATG2B, ATIC, B4GALNT3, BASP1, BAZ1A, BCAR1, BCAT1, BEND3, BIRC6, BMP2K, BMPER, BOP1, BPNT1,
BTAF1, BYSL, C18orf54, C19orf33, C1QBP, CACYBP, CAD, CARD10, CARS1, CAV1, CAVIN2, CCDC124, CCDC85B, CCDC86, CCDC9B, CCN1, CCN4, CCND3, CCNK, CCNYL1, CCT3, CDC25A, CDC42BPA, CDC6, CDK8,
CEP295NL, CEP83, CERS6, CFAP69, CGN, CHAC1, CHAF1A, CHERP, CHRNB1, CINP, CLDN1, CLDN12, CNN2, CNOT1, CPA4, CPEB2, CRCT1, CRIM1, CSE1L, CSF1, CSK, CSNK2A2, CTDP1, CTPS1, CTXND1,
CUBN, CXADR, CYLD, DCTD, DCTPP1, DCUN1D5, DDAH1, DDX18, DDX20, DDX21, DDX27, DDX39A, DDX56, DENND4A, DHRS9, DHX37, DICER1, DIS3, DKC1, DLK2, DNA2, DNAH6, DNAJC13, DNAJC2, DOCK5,
DPYSL3, DUSP14, DUSP5, DUSP7, E2F4, E2F7, EBNA1BP2, EHD1, EIF1AD, EIF2B3, EIF2S2, EIF3B, EIF3G, EIF4E, EIF4EBP2, EIF4G1, EIF5A, EIF6, ELAC2, ELF4, ENOPH1, EPB41L2, EPB41L3, EPB41L4A, EPG5,
EPHA2, ERC2, ERFE, ETF1, EXOSC1, EXOSC10, EXOSC2, EZR, F2RL1, FABP5, FADS2, FADS3, FAM111A, FANCA, FANCB, FARP2, FASTKD4, FBLN2, FEZ2, FHDC1, FKBP11, FKBP1A, FLNB, FLRT2, FMN1,
FOSL1, FOSL2, FOXA2, FOXF2, FPGS, FSCN1, FTSJ3, FYB2, GADD45B, GALK1, GAPDH, GARS1, GART, GDNF, GEMIN5, GEMIN6, GJB3, GJB4, GLRX5, GLS, GPATCH4, GPRC5A, GREB1L, GRK5, GRWD1,
GSPT1, GTF2H1, GXYLT2, H1-1, H1-4, H2AC20, H3C13, HACD4, HARS1, HAT1, HAVCR2, HBEGF, HCFC1, HDGF, HEATR1, HEATR3, HELLS, HGH1, HMOX1, HNRNPAB, HSP90AA1, HSPA4, HSPA8, HSPA9, HSPD1,
HSPE1, HSPH1, HTRA1, HTRA2, HUWE1, IARS1, IDE, IFRD1, IFRD2, IGSF11, IL24, IMPDH1, IPO4, IPO5, IRS2, ITGA3, ITPRIPL2, JADE1, JDP2, JMJD6, KLF5, KLF7, KLHDC4, KLHDC8A, KLK10,
KMT5A, KPNB1, KRAS, KRI1, KRT80, KTI12, LAMC3, LARP1, LATS2, LBHD1, LCOR, LDHA, LOXL4, LPCAT2, LPIN3, LPP, LRRC59, LRRK1, LSS, LTV1, LY75, LYAR, MAFF, MAP1B, MAP3K14,
MAP6, MAPK6, MARS1, MARS2, MAST2, MBNL3, MBOAT1, MCC, MCM10, MCM2, MCM3, MDC1, MDN1, ME2, MED29, MFSD2A, MIF, MORC2, MPRIP, MRE11, MRPL54, MRPS15, MRPS18B, MRTO4, MSLN,
MTHFD1, MTHFD2, MTMR10, MTRR, MYADM, MYBBP1A, MYBL2, MYC, MYO19, MYO1C, NAA11, NAA15, NAA25, NAA50, NAF1, NAP1L1, NARS1, NAT10, NCAM1, NECTIN1, NEK6, NFKB2, NGF, NHS, NIFK,
NIP7, NKRF, NMD3, NME6, NMT2, NOA1, NOC2L, NOL10, NOL4, NOL9, NOLC1, NOP16, NOP2, NOP56, NOP58, NRG1, NSUN2, NUAK2, NUCLEOLIN, NUP153, NUP160, NUP210, NUP214, NUP43, NUP85,
ODC1, ORC1, ORC2, OTUD4, OXSR1, P3H2, PA2G4, PABPC1, PABPC1L, PABPC4, PAK3, PANX1, PARD6B, PATL1, PAWR, PCDH19, PDCD11, PDLIM1, PFAS, PFDN1, PFKL, PGAM1, PGBD5, PGS1, PHACTR4,
PHGDH, PHLDB2, PIK3CB, PITPNM2, PLA2G4A, PLCL1, PLCXD2, PLK2, PMAIP1, PNO1, POLA2, POLQ, POLR1A, POLR1B, POM121C, PPA1, PPAN, PPAT, PPID, PPM1E, PPM1G, PPRC1, PREP, PRICKLE1, PRKAR2A,
PRKCI, PRPF8, PRSS23, PSAT1, PSMD11, PSMD3, PSME3, PSPH, PTGS2, PTPN21, PTPN22, PTPRK, PTPRQ, PTRH1, PUS1, PUSL1, PWP2, PWWP3B, R3HDM1, RAB11FIP1, RANBP1, RAP1GDS1, RAPGEF2, RARS1, RASSF5,
RBM19, RBMS2, RCC1, RCL1, RFC1, RGS16, RHOA, RHOB, RHOBTB3, RIF1, RIOX1, RMP64, RND1, RPF2, RPS6KA4, RRAS2, RRM2, RRP12, RRP15, RRP1B, RRP8, RRP9, RRS1, RTEL1, RUVBL2,
RWDD1, S100A11, SARS1, SCAF4, SDCBP2, SELP, SEMA3C, SEMA3E, SEMA4F, SEPTIN11, SERBP1, SERPINB2, SERPINE1, SET, SF1, SF3A2, SH3BP4, SHANK2, SHB, SHMT1, SHMT2, SIPA1L1, SKAP1, SLC19A1, SLC1A5,
SLC25A48, SLC29A2, SLC35A4, SLC35G1, SLC39A13, SLC7A1, SLC7A5, SLTM, SMC6, SMG5, SMPDL3B, SNRPA1, SOCS6, SPIRE1, SPIRE2, SPNS2, SPNS3, SRC, SRM, SRRM2, STAMBPL1, STEAP1, STEAP2, STIP1, STON1,
STXBP5, STYK1, SUOX, SURF2, SYDE1, SYT8, TAF4B, TASOR2, TATDN2, TCERG1, TCOF1, TDG, TDP1, TENT5B, TGFA, THBS1, THG1L, THPO, TIGIT, TIMM8A, TINAGL1, TJAP1, TMCC3, TMEFF2, TMEM131,
TMEM139, TMEM171, TMEM238, TMEM40, TMT1B, TNC, TNFAIP1, TNFAIP3, TNK2, TNPO2, TNS3, TOMM40, TOMM70, TPM4, TPR, TPST2, TRAF3, TRAF7, TRIB3, TRIM16, TRMT112, TRMT6, TRMT61A, TSC22D2, TSPAN15,
TTC7A, TTLL4, UBAP2, UCK2, UCN2, UGCG, URB1, URB2, USP15, USP24, USP34, USP48, UTP14A, UTP20, VAC14, VGLL3, WDR1, WDR12, WDR18, WDR43, WDR46, WDR5, WDR55, WDR74, WDR77,
WNK1, WNT7A, WWC1, WWC2, XPO4, XPO5, YARS1, YBX3, YLPM1, YRDC, YTHDC2, ZBTB37, ZNF335, ZNHIT6, ZNRD2, ZPR1, ZYX

Study: GSE166315
Link: https://rummageo.com/term-search?q=GSE166315
